# Functional Genomic Analyses Foxo1 GSE90754 1

Organism: Mus musculus
Source: Enrichr library RNAseq Automatic GEO Signatures Mouse
Set type: genes differentially expressed between conditions of a GEO RNA-seq study

Up-regulated or higher (250):
1810055G02Rik, 4833439L19Rik, Abca3, Abcb1b, Abhd2, Acsf2, Acsm2, Acy3, Alg3, Ano6, Anpep, Anxa5, Aox3, App, Asns, Atg2a, Atg4c, Atp4a, Atp6v0a1, Atp8b4, Atp9a, B4galt4, Baiap2l1, C1ra, C2cd3,
C8b, C9, Capn1, Capn8, Ccdc7b, Ccnd1, Ccser2, Cd4, Cdh1, Cdh2, Cdhr5, Ces4a, Chd9, Clcn7, Cmah, Cnnm2, Cntnap1, Col4a1, Col4a2, Cux1, Cpn1, Cyp1a2, Cyp21a1, Cyp7b1, Ddost,
Ddx39b, Dio1, Dkk4, Dlgap4, Dnajb12, Dtnb, Edem2, Eeig1, Eif4a-ps4, Entpd4, Ergic1, Evc, Evc2, Fads2, Fam131c, Farp1, Fat1, Faxdc2, Fgd1, Fgfr1, Fkbp11, Fras1, Gaa, Gabrb3, Galnt7,
Gas2l1, Gbf1, Gca, Gcnt4, Ggcx, Glg1, Gm14387, Gm15427, GM20425, Gm28036, Gm28437, Gm4875, Gm5093, Gm5464, Gm6206, Gm6685, Gm9830, Gna14, Gnai2, Gpc1, Grhl1, Gria3, Grina, Grk3, Hgs,
Hmox1, Cpd, Htt, Icam1, Iigp1c, Irak4, Itpr2, Kcnc3, Kcnk1, Kif13b, Klhdc8a, L3mbtl3, Lad1, Lama3, Laptm5, Lasp1, Letmd1, Lgals3bp, Lgr5, Llgl1, Lmf2, Lrg1, Lrp10, Lrp5, Lrrc3,
Ly6e, Lyst, Maged1, Man2a2, Man2b2, Map3k13, Map7d1, Marchf9, Mbd1, Mbtps1, Megf8, Moxd1, Mrtfb, mt-Co1, mt-Nd5, mt-Nd6, Mtmr9, Mtor, Mtus2, Mup18, Mup15, Myo1c, Myo5b, Naa60, Nat8f6,
Ncf2-rs, Ncln, Ncor2, Ndst1, Nectin2, Nfic, Nipal3, Nol6, Npdc1, Nptx1, Nsmf, Ntrk2, Nuggc, Pabir1, Pde4dip, Pdia5, Pdp2, Pelp1, Pglyrp2, Pigq, Pigs, Pigt, Pld3, Plod3, Pls1,
Plxnb2, Ppp1ccb, Preb, Prkcsh, Prnp, Psat1, Psen1, Pstpip2, Ptges3-ps, Ptgfrn, Ralbp1, Rara, Rarres1, Rfng, Rhoc, Rims4, Rnpepl1, Rpl31-ps8, Rps12, Scamp5, Scn8a, Septin5, Serinc2, Sh2b2, Slc1a4,
Slc22a7, Slc25a23, Slc27a4, Slc39a13, Slc6a9, Smarca4, Smc2, Sntb1, Sowahc, Sstr2, St3gal3, Stap1, Stim2, Susd4, Tgm2, Thop1, Ticam1, Tle3, Tmem102, Tmem120b, Tmem131, Tnip1, Tnk2, Trat1, Treh,
Trim14, Trp53inp2, Tsc22d4, Tsku, Tspan31, Tspan33, Ttc17, Ttc3, Ttc39b, Ttll11, Ttyh2, Twsg1, Ubb-ps, Ugt1a6a, Unc119, Usp10, Vac14, Vangl1, Wfdc12, Whamm, Wipi1, Zbtb9, Zfp251, Zfyve1, Zscan12

Down-regulated or lower (250):
1110065P20Rik, 2510002D24Rik, 3110070M22Rik, Acbd4, Acy1, Adrb3, Angptl8, Arpp19, Arrdc4, Asb13, Atf3, Atg101, Atox1, Atp5f1e, Atp5mc3, Atp5me, Atp5mf, Atp5mg, Atp5pd, Blvrb, Bmp2, Btg1, C1d, Ca8, Camk1d,
Ccdc141, Ccl27a, Ccnf, Cdc42ep4, Cfap298, Chchd2, Clec2d, Clmb, Cnmd, Cox6c, Cox7a2, Cox7b, Cox7c-ps1, Coxfa4, Cpne1, Cryl1, Cyb5a, Cyp2c37, Cyp2c38, Cyp2c40, Cyp2c50, Cyp2c54, Cyp2c68, Cyp2c69, Dapk1,
Dusp12, Echdc3, Ehbp1, Eif3m, Eloc, Emg1, Eny2, Fam13a, Fbxo21, Fcgr2b, Fmc1, Fmo2, Foxo1, Fra10ac1, Fst, Gabrb1, Gas7, Rgs16, Ggnbp1, Glo1, Gm10177, Gm10243, Gm10288, Gm10600, Gm10644,
Gm11942, Gm5859, Gm9726, Gnaz, Gsta2, Gsta3, Gsta4, Gstk1, Gstt2, H2az1, Hint1, Hint2, Hint3, Hnrnpd, Hnrnph3, Hpgd, Hsd11b1, Hsd17b6, Hyi, Hypk, Idh2, Ier3ip1, Ift20, Imp3, Il1b,
IL1F9, Inmt, Jun, Jund, Kif24, Klb, Klhl5, Leap2, Lrit1, Maf, Map3k1, Mapk15, Mcts1, Mettl23, Mid1, Mid1ip1, Mix23, Mpc2, Mrpl47, Mrpl9, Mrps14, Mtx3, Naca, Ndufa1, Ndufa2,
Ndufa3, Ndufa5, Ndufa9, Ndufb11, Ndufb2, Ndufb3, Ndufb4, Ndufb9, Ndufs3, Ndufs6, Nit2, Nlrp12, Nr4a1, Nrn1, Ntan1, Nxt1, Oard1, Park7, Pcbd2, Pctp, Pdcd2, Pdcd2l, Pde6c, Pex7, Pfdn6,
Pgap1, Pigyl, Pms1, Polg2, Polr2k, Polr3gl, Ppfibp1, Ppp1r15a, Prkag3, Psma2, Psma5, Psmb3, Psmb4, Psmb7, Ptp4a1, Pts, Rabggtb, Ranbp3l, Rasd1, Rd3, Rex1bd, Rgs1, Rhpn2, Rida, Rmdn1,
Rnaseh2c, Romo1, Rpl22, Rpl22l1, Rpl23, Rpl24, Rpl30, Rpl34, Rpl35a, Rpl35a-ps2, Rpl35a-ps3, Rpl35a-ps4, Rpl35a-ps6, Rpl36a, Rpl39, Rps14, Rps15a, Rps17, Rps18, Rps19, Rps20, Rps23-ps1, Rps27, Rps27a, Rps27l,
Rps27rt, Rps29, Rps9, Sarnp, Sdhb, Sec61g, Selenoh, Sft2d1, Sin3b, Slc16a7, Slirp, Slx1b, Smim13, Snrpd1, Snrpd3, Snrpe, Snrpg, Sntg2, Spsb4, Srsf5, Srsf7, Ss18l2, Ssbp1, Ssna1, Sugct,
Tbca, Thap3, Timm10, Timm9, Tmem160, Tmem205, Tmod4, Tomm7, Trib3, Ttc32, Tyw5, Ugp2, Ugt1a7c, Ugt2a3, Unc5c, Unc93a, Unc93a2, Upb1, Uqcc2, Uqcrfs1, Vmo1, Zan, Zfas1, Zfp36l1, Zfp707

Study: GSE90754
